# AB-12-IS33_0.01uM

Organism: Homo sapiens
Source: Harmonizome dataset NIBR DRUG-seq U2OS MoA Box Gene Expression Profiles
Set type: drug perturbation
Association: gene-drug perturbation associations by differential expression of gene following drug perturbation
Measurement: gene expression by RNA-seq

Dose=0.01uM, Melphalan (Novartis, 460612)

Increased expression (3):
- NDUFA9 (NADH:ubiquinone oxidoreductase subunit A9)
- MICALL1 (MICAL like 1)
- NDUFA11 (NADH:ubiquinone oxidoreductase subunit A11)

Link: https://pubchem.ncbi.nlm.nih.gov/compound/460612
